Set: Perturb_6029_KD_KHDRBS3_SRP271175
Species: Homo sapiens
Database: Harmonizome dataset PerturbAtlas Signatures of Differentially Expressed Genes for Gene Perturbations
Description: KD perturbation targeting KHDRBS3 in fibroblasts BJ cell line (Study accession: SRP271175) (PerturbAtlas)
Set type: gene perturbation
Association: gene-gene perturbation associations by differential expression of gene A following perturbation of gene B
Measurement: gene expression by RNA-seq

Increased expression (100):
NABP1, TOB1, EIF5B, CDC42, ZNF106, MARCHF6, COLGALT1, NF2, BICC1, TTC39C, RTN4, SEMA5A, RBM6, CRIM1, SET, SDC4, GOLIM4, NEMF, DIO2, UBE2B, NUDT19, TLK1, TACC1, ANKRD10, TMEM245,
MTDH, WBP1L, TOR1AIP2, STRN3, RAB31, RAB3B, TMEM263, APOBEC3C, ZC3HAV1, FKBP9, EIF4B, PPP1CB, RPL17, PRKCA, TNRC6B, ENAH, C6orf62, SOX4, GOLGA3, SRSF6, DNAJC3, MIER1, GNAI2, RHOBTB3, STAT2,
PHACTR2, GLG1, KIF3B, SGPL1, TRIM59, TMED4, MIDEAS, NIPAL3, SERINC5, ADNP, MARCKS, MAP3K20, BROX, YWHAB, PTPN14, PPP3CA, MAP1B, ADAM19, MEIS1, SLC35F6, KCTD10, CHP1, TMEM33, TSPYL1, AXL,
KPNA6, CAMK2N1, FAM171B, PPP6R3, PXDN, NPEPPS, DDAH1, NLRP6, CNOT9, CTTN, EIF2S3, GPRC5A, FAM114A1, CCNI, B4GALT1, FNIP1, SEC22B, PIP4K2A, BAG4, USP22, TIMP3, PAFAH1B2, NONO, REEP3, CACUL1

Decreased expression (100):
GET3 CASP7 LMAN2L LSM7 HMGCL UMPS BPGM SCCPDH MED20 AGTRAP CSRP2 MRPL55 MRPL54 PQBP1 COQ9 ACTR8 NUDT16L1 ETFB PYM1 RPUSD3 PMF1 AKIP1 SIRT2 CFAP20 STRA13
HIBCH MRPL36 CD320 NGRN SLC35A4 INTS14 DPCD COMMD4 ASH2L SF3B4 YIPF1 CTNNBL1 RNF25 C12orf57 NHP2 NDUFS7 ISCA2 MTHFD1 LCMT1 CCDC12 MAD2L1BP SLC50A1 ERI3 NSDHL YIPF2
NCBP2AS2 MRPS12 MRPS11 DPM2 DPM1 PRAF2 TMED1 ACO2 TMEM69 RABIF ABT1 ERCC3 HMCES NOAZFP ST7 DNPH1 MCCC1 ELP5 CSTPP1 KYAT3 ALG1 MRPS9 FANCA PSMG1 TFB2M
ZNF706 ACAD9 G6PC3 SELENOH STYXL1 TXNDC12 FTSJ3 PBDC1 TUBG1 UXT PMVK SELENBP1 GATB COX14 TMEM101 ALAS1 GNG5 ARL16 NGDN SUPT7L TIMM10B ERAL1 SMIM30 NXF1 TIMM8B
